Ivabradine (hydrochloride)_NCI-H661
Homo sapiens, Harmonizome dataset Tahoe Therapeutics Tahoe 100M Perturbation Atlas

Ivabradine (hydrochloride) perturbation in NCI-H661 cell line (Tahoe Therapeutics)

Set type: drug perturbation
Association: gene-drug perturbation associations by differential expression of gene following drug perturbation
Measurement: gene expression by RNA-seq

Increased expression (100):
- COL5A2 (collagen type V alpha 2 chain)
- PTMA (prothymosin alpha)
- COL3A1 (collagen type III alpha 1 chain)
- HSP90AB1 (heat shock protein 90 alpha family class B member 1)
- HNRNPA2B1 (heterogeneous nuclear ribonucleoprotein A2/B1)
- COL1A2 (collagen type I alpha 2 chain)
- HNRNPA1 (heterogeneous nuclear ribonucleoprotein A1)
- FOXG1 (forkhead box G1)
- ZNF292 (zinc finger protein 292)
- THBS1 (thrombospondin 1)
- ZC3HAV1 (zinc finger CCCH-type containing, antiviral 1)
- HNRNPU (heterogeneous nuclear ribonucleoprotein U)
- HSPA5 (heat shock protein family A (Hsp70) member 5)
- NPM1 (nucleophosmin 1)
- AKAP9 (A-kinase anchoring protein 9)
- SET (SET nuclear proto-oncogene)
- KMT2E (lysine methyltransferase 2E (inactive))
- PLPP1 (phospholipid phosphatase 1)
- CALR (calreticulin)
- YWHAE (tyrosine 3-monooxygenase/tryptophan 5-monooxygenase activation protein epsilon)
- SUPT5H (SPT5 homolog, DSIF elongation factor subunit)
- ACTG1 (actin gamma 1)
- CANX (calnexin)
- MKI67 (marker of proliferation Ki-67)
- EEF1A1 (eukaryotic translation elongation factor 1 alpha 1)
- WDR43 (WD repeat domain 43)
- ITGAV (integrin subunit alpha V)
- POLR2B (RNA polymerase II subunit B)
- CADM2 (cell adhesion molecule 2)
- TMSB10 (thymosin beta 10)
- DNAJC5 (DnaJ heat shock protein family (Hsp40) member C5)
- RIMS2 (regulating synaptic membrane exocytosis 2)
- EVI5 (ecotropic viral integration site 5)
- MB21D2 (Mab-21 domain containing 2)
- SRP54 (signal recognition particle 54)
- UBR4 (ubiquitin protein ligase E3 component n-recognin 4)
- OSBPL9 (oxysterol binding protein like 9)
- RAI1 (retinoic acid induced 1)
- HNRNPH1 (heterogeneous nuclear ribonucleoprotein H1)
- MRPS30 (mitochondrial ribosomal protein S30)
- CHD7 (chromodomain helicase DNA binding protein 7)
- SPAG9 (sperm associated antigen 9)
- PPP1CB (protein phosphatase 1 catalytic subunit beta)
- RAD23B (RAD23 nucleotide excision repair protein B)
- SLC2A3 (solute carrier family 2 member 3)
- DMD (dystrophin)
- RIGI (RNA sensor RIG-I)
- MYL6 (myosin light chain 6)
- HMGB2 (high mobility group box 2)
- APP (amyloid beta precursor protein)
- EIF5AL1 (eukaryotic translation initiation factor 5A like 1)
- SRRM2 (serine/arginine repetitive matrix 2)
- MEF2A (myocyte enhancer factor 2A)
- NPAS3 (neuronal PAS domain protein 3)
- PSMD8 (proteasome 26S subunit, non-ATPase 8)
- BTBD3 (BTB domain containing 3)
- YAP1 (Yes1 associated transcriptional regulator)
- AHNAK (AHNAK nucleoprotein)
- SNRNP200 (small nuclear ribonucleoprotein U5 subunit 200)
- YWHAQ (tyrosine 3-monooxygenase/tryptophan 5-monooxygenase activation protein theta)
- BZW1 (basic leucine zipper and W2 domains 1)
- SMCHD1 (structural maintenance of chromosomes flexible hinge domain containing 1)
- ID2 (inhibitor of DNA binding 2)
- PNN (pinin, desmosome associated protein)
- SMYD3 (SET and MYND domain containing 3)
- DPYD (dihydropyrimidine dehydrogenase)
- YES1 (YES proto-oncogene 1, Src family tyrosine kinase)
- EIF3A (eukaryotic translation initiation factor 3 subunit A)
- HNRNPH3 (heterogeneous nuclear ribonucleoprotein H3)
- H2AZ2 (H2A.Z variant histone 2)
- DDX5 (DEAD-box helicase 5)
- RTF1 (RTF1 homolog, Paf1/RNA polymerase II complex component)
- PSMA6 (proteasome 20S subunit alpha 6)
- LARP1 (La ribonucleoprotein 1, translational regulator)
- GAP43 (growth associated protein 43)
- MATR3 (matrin 3)
- CXADR (CXADR cell adhesion molecule)
- NFE2L1 (NFE2 like bZIP transcription factor 1)
- NAP1L1 (nucleosome assembly protein 1 like 1)
- HNRNPA3 (heterogeneous nuclear ribonucleoprotein A3)
- PGPEP1L (pyroglutamyl-peptidase I like)
- SUN1 (Sad1 and UNC84 domain containing 1)
- RPS6KC1 (ribosomal protein S6 kinase C1)
- TPR (translocated promoter region, nuclear basket protein)
- ARGLU1 (arginine and glutamate rich 1)
- TRIO (trio Rho guanine nucleotide exchange factor)
- ZFAND3 (zinc finger AN1-type containing 3)
- NSUN6 (NOP2/Sun RNA methyltransferase 6)
- BAZ1B (bromodomain adjacent to zinc finger domain 1B)
- PABPC1 (poly(A) binding protein cytoplasmic 1)
- HSPD1 (heat shock protein family D (Hsp60) member 1)
- UTY (ubiquitously transcribed tetratricopeptide repeat containing, Y-linked)
- BNIP3 (BCL2 interacting protein 3)
- TMSB4X (thymosin beta 4 X-linked)
- ATAD2 (ATPase family AAA domain containing 2)
- SCAF4 (SR-related CTD associated factor 4)
- RPS7 (ribosomal protein S7)
- ADGRV1 (adhesion G protein-coupled receptor V1)
- POTEF (POTE ankyrin domain family member F)
- LUC7L3 (LUC7 like 3 pre-mRNA splicing factor)

Decreased expression (100):
GAPDH, ANKRD33B, CDH6, CDH10, IGF2BP3, RPS6, NUCKS1, TOP2A, MED13L, TSC22D2, MAP4, BACH2, RERE, HNRNPC, SETD5, DYRK1A, HSP90B1, MARCKS, ADNP, VPS13B, PCLO, CTNNA2, NTM, MAP1LC3B, MBD5,
RBPJ, OGA, PFN1, AKT3, COTL1, TUBA1B, PPP1R12A, DLG1, MRPS6, HS3ST5, JMJD1C, AP3B1, NFIB, SKIL, CLIC4, PDIA3, EMP1, ASNS, SMG1, USP34, NF1, EP300, ATXN1, LPGAT1, ZBTB20,
TOX, FAF1, ARHGEF12, SIPA1L3, UBN2, SERPINE1, RPL23, LMAN1, RNF216, SGO2, ASH1L, FAM177A1, RPL35A, USP24, PTPN14, CITED2, P4HA1, HMGA1, RSF1, HP1BP3, SHROOM3, MT2A, RPS23, DDAH1, KMT2A,
BMPR1A, SVIL, FTL, WASF2, RTN4, RCOR1, TMOD3, RAB30, RBMS3, RRP1B, RPL34, MYO10, ROBO1, RICTOR, R3HDM1, FN1, ATP6V1A, CENPF, MAP1B, TPX2, PFKFB4, DSTN, ERO1A, EGLN3, DHX36
